CRCGN015_MCF10A.WT.HP_24H:G11
Homo sapiens, Harmonizome dataset Carcinogenome Chemical Perturbation Carcinogenicity Signatures

n-nitrosopyrrolidine 35.0 um perturbation at 24 h in MCF10A.WT.HP (Carcinogenome)

Set type: small molecule perturbation
Association: gene-small molecule perturbation associations by differential expression of gene following small molecule perturbation
Measurement: gene expression by L1000 assay

Increased expression (10):
FKBP14, MAMLD1, KLHL9, COL11A1, HBA1, NELFE, HERC6, RPS6KA1, COG2, GUK1

Decreased expression (12):
- DIPK1A (divergent protein kinase domain 1A)
- HSPA8 (heat shock protein family A (Hsp70) member 8)
- OXA1L (OXA1L mitochondrial inner membrane insertase)
- PCNA (proliferating cell nuclear antigen)
- MTERF3 (mitochondrial transcription termination factor 3)
- TLE1 (TLE family member 1, transcriptional corepressor)
- KRT14 (keratin 14)
- TMEM230 (transmembrane protein 230)
- CENPB (centromere protein B)
- CDS2 (CDP-diacylglycerol synthase 2)
- FKBP1C (FKBP prolyl isomerase family member 1C)
- PANK2 (pantothenate kinase 2)
